GO-6976
Homo sapiens, Enrichr library LINCS L1000 Chem Pert Consensus Sigs

Set type: genes differentially expressed after treatment with a drug or compound
Resource: https://maayanlab.cloud/sigcom-lincs/#/Download

Up-regulated or higher (232):
ACSS3, ACTA2, ADD3, AKR7A2, AKR7A3, ALDH5A1, ANKRD49, ANXA4, ANXA6, AP1M2, AP3S1, ARPC3, ASNS, ASS1, ATF1, ATF3, ATF4, BANK1, BET1, BEX3, BEX4, BTG2, CBS, CCDC90B, CCDC92,
CCN1, CCNB1IP1, CCNG1, CD52, CDH6, CDK1, CDKN1A, CEBPG, CHAC1, CITED2, CLDN7, CNN2, COL10A1, COL11A1, COMMD3, COMMD8, COMP, COX7B, COXFA4, CSTA, CTNNB1, CTSK, CXCL10, CXCL12, CXCL13,
CYP1A2, CYP2A6, DAZAP2, DDB2, DDIT3, DDIT4, DHRS2, DNAJC12, DNM1L, EAPP, EIF2S2, EIF2S3, EIF4EBP1, ETFA, EVI2A, FAS, FDXR, FKBP3, FST, GADD45A, GALNT1, GAMT, GAS1, GATA3, GCH1,
GLS2, GNG10, GNPDA1, GOLGA8H, GOT1, GPX1, GREM1, GSAP, GSE1, GTF2H5, GTPBP8, HACD1, HACD3, HINT1, HMGCS1, ICA1, ICAM2, IFI6, IFIT5, IFITM1, IFITM2, IFITM3, INHBA, INPP1, ISCU,
ISG15, ITGAE, KCNE4, KRCC1, KRR1, KRT18, KRT19, KRT7, KRT8, LACTB2, LAT2, LRRC15, LST1, LXN, LY96, LYRM1, MAT2B, METRN, MINDY1, MOSPD1, MRPS33, MRPS35, MS4A1, MSMO1, MTHFD2,
MXRA7, MYL12A, NDFIP1, NDUFB1, NDUFB5, NMRK1, NUPR1, OAS1, OAS2, OBSL1, OLFML2A, OPTN, P4HTM, PAN2, PCK2, PCLAF, PCSK6, PENK, PFDN4, PFDN5, PHGDH, PHYH, PIP, PLK2, PMAIP1,
POLI, PON3, PPBP, PPP1R3C, PRDX3, PRKACB, PSAT1, PSPH, PTER, PTGES, PTPRK, PYCARD, PYCR1, RAP1GAP2, RARRES2, RCN1, RCN2, RELB, RHOD, RPA3, RPS27L, RPS5, RSAD2, RSL24D1, RWDD2B,
S100A14, S100A8, SCG5, SERPINF1, SERPINI1, SESN1, SFRP4, SH3YL1, SHMT2, SLC25A14, SLC30A1, SLC38A1, SLC38A2, SLC3A2, SLC7A11, SLC7A5, SPATA20, SPINT2, STAT4, STC2, TCEAL1, TCEAL9, TFPI2, THAP10, THBS2,
THY1, TMEM106C, TMEM126B, TMEM14B, TMEM267, TNFAIP2, TNFRSF10B, TOB1, TOM1L1, TRAPPC2L, TRIAP1, TRIB3, TRIM16, TRIM22, TRMT13, TSC22D3, TWF1, TXNDC9, UCHL1, UQCR11, UXT, WASF1, WASHC3, WASHC4, XAF1,
XPOT, YBX3, ZDHHC4, ZFAND1, ZNF117, ZNF652, ZNHIT3

Down-regulated or lower (249):
CFI, MET, KIF13B, BHLHE40, BNIP3, HSPA2, KHDRBS3, SEMA4D, PRAME, SOSTDC1, BAMBI, MS4A4A, HP, STX1A, SRPX, TUBB4B, STC1, WWTR1, ZEB2, ACTG2, SPOCK1, NDNF, TUBB3, KIF5C, KLF4,
PLAT, SERPINA3, POSTN, HNRNPAB, OLFM4, SRRT, MPPED2, NEDD9, EGR3, SPTBN1, APOD, F3, MFHAS1, F13A1, MGP, NCAM1, ANPEP, GPM6B, TGFBR3, ANXA5, EDN3, EPHA3, CTSC, FNDC3B, PID1,
IVNS1ABP, SFTPC, TCN1, SYT17, EFNB2, CSGALNACT1, C1QB, FABP5, MGLL, LGR5, LRP4, SOBP, TFF1, MMP1, TGFBR2, LGALS3, AHNAK2, HEY1, FHOD3, TACC2, PFKFB3, KANK2, P4HA2, CD163, ADGRE5,
HK1, MAGEA12, GPC3, AQP1, SRGN, BMP2, SLC6A14, ACSL1, EPB41L2, ADAMTSL3, A2M, MAF, NCALD, EMP1, ATXN1, MAGEA6, DST, BLMH, CEACAM1, SERPINA5, NDRG1, PLPP3, SATB2, IL1R1, PALMD,
TSPAN8, IGSF3, LAMA4, B4GALT5, MACF1, KLHL21, DCBLD2, PMEPA1, TLE4, ABCA1, ATP1B3, MAGEA3, ATP1A1, IL33, IL13RA2, PLP1, LHFPL2, HSPA1A, TM4SF1, FGF9, ITGA6, CEP350, DES, SEMA3C, DYNC1H1,
COL4A2, PUF60, ACTN4, HSPH1, ADGRL2, STAT3, SYNE2, MMP12, MATN2, USP7, SERPINA1, IER3, JAG1, ZEB1, SFN, NRP1, ABCC5, PTCH1, FCGBP, SELENOP, RBPJ, NES, FCGR2A, TNC, CREB3L2,
MVP, CXCL14, SERINC5, QKI, CPM, SORBS1, CD55, FLNA, PDGFRA, GOLM1, PTPRZ1, MYH11, RRBP1, CRYBG1, MPZL2, IFI16, SECISBP2L, SMARCA2, CADM1, CUX1, COL9A3, CTSB, LGR4, GSN, SPARCL1,
C1QA, LPCAT1, EPHB2, DMD, CHSY1, SYNM, LAPTM4B, CLIC5, GOLGA2, GEM, ASRGL1, HSPA6, SOX9, TACC1, MSN, PLA2G2A, TCF21, SOX4, KCTD12, PRKCA, PDZRN3, NAV2, TUBB2A, FABP1, TLE1,
AKAP12, TRIB1, TIAM1, SMS, IGFBP5, AUTS2, SFTPA2, DDX21, VSIG4, MTUS1, C7, HEPH, RPS6KA3, FOXF1, TNS1, RNASE1, PELI1, ABCG1, PCOLCE2, TPPP3, TRIB2, DAB2, SLC26A2, CDC25B, TLR4,
BRD4, AHNAK, PMP22, CX3CL1, CHL1, GAB2, CTR9, RGS5, CD74, SFRP1, KANK1, MAP3K5, EDNRB, ABCA8, SGK1, TNFSF10, SLIT2, C4BPA, CEMIP2, TGM2, COLEC12, CXCL1, MAOB, MECOM
